Hemicholinium-3
Homo sapiens, Enrichr library LINCS L1000 Chem Pert Consensus Sigs

Set type: genes differentially expressed after treatment with a drug or compound
Resource: https://maayanlab.cloud/sigcom-lincs/#/Download

Up-regulated or higher (246):
BABAM1, ABCE1, CEP57, TSPAN5, ZSCAN18, GAL, LIMA1, KCTD12, SETBP1, DNTT, CXCL9, GNAS, EMP3, PDHX, CXCL10, VDR, EFHD1, GNB1, RAB13, GPR88, GATA3, AGGF1, MAGEA4, ADGRE2, DDA1,
DRAM1, NELL2, MAVS, MAFB, PARP2, SLC39A8, ITGBL1, EIF4G1, ALG13, BST2, SFTPB, TAL1, SMC1A, AKR7A3, SFTPC, MFAP2, PRDX2, BPGM, ISG15, IL1R1, VBP1, LAGE3, TRMT5, SPCS3, GNG10,
NRIP1, NDFIP1, PFKM, IL6ST, COPS7A, TPST2, RHOC, CSDE1, AIM2, SMYD2, RAC2, CTSK, LST1, CD1D, AR, OPTN, SCG5, IFT20, CORO2B, UBE2M, MKNK1, IFI30, PDGFC, STAT6, HSD11B1,
SELENOW, XAF1, PRDX4, TWF1, CA12, MZB1, CTPS1, CD99, ZMIZ1, ZNF22, FBXO28, FAM8A1, TPM4, PPP3CB, TK1, SMAD1, HACD3, SUPV3L1, DAZAP2, ACTB, TAGLN2, GNLY, BMI1, RUVBL1, PTGES,
CD163, POU2AF1, DEPP1, CXCL13, PRKCB, PRSS21, ERLIN1, NDUFA3, NLK, CYP2C8, SERPING1, SST, DUT, AP2B1, FEZ1, IFITM1, MDK, GSDME, REG3A, NRGN, NKG7, GZMA, CXCL11, TFPI, CTSB,
AMIGO2, CAPN2, KMO, HOPX, RAPGEF2, RAD23A, GALNT6, PPBP, CTNND1, HOXC10, RNF6, GANAB, LDOC1, C1RL, CALU, NVL, FUT9, CTSO, GALNT7, IRS2, GUCY1B1, BMP2, LUZP1, SCML1, PALLD,
RAB9A, VAMP3, VCAM1, YME1L1, EIF4G3, UAP1, HLA-B, PTK7, PPIC, HPRT1, DPM3, CHEK1, TBC1D9, CD9, IFI16, SMAD7, PDE8B, CDC45, NEIL1, SMUG1, HAX1, CAMK2N1, IFT25, BIK, APOD,
IL32, PIP4K2B, MXI1, WDR45, CDA, CD52, GPNMB, FIS1, RAD23B, BCL6, GSTO1, UBE2S, GBP1, MREG, TMEM106C, IGFBP2, CSRP1, SLC6A8, SFTPA2, DPYD, GATA6, ANO1, GADD45B, CNPY2, GOLM1,
IL7R, GZMB, CHI3L1, HMGN2, ZNF467, NAT1, NSG1, LTBP2, PLAAT4, ITGAE, BAALC, CNIH4, RIN2, DCTD, MMP9, NCF2, OGT, GDI1, IL13RA2, CDC20, NKX3-1, TSC22D1, ESR1, FKBP5, APMAP,
COL4A6, FKBP11, GSTM3, EFEMP1, WASF1, CD8A, ALCAM, RCN1, ZNF91, RBL2, TIMM17A, NLRP2, F12, VPS72, AQP9, IFI44L, PXDN, FAM3C, HERC5, ENPP2, SRSF1

Down-regulated or lower (246):
ABCC3 ACTA1 ACTA2 ACTC1 ACTG2 ADA2 AGPAT5 AGT AGTR1 AHNAK2 AKR1B1 AKR1B10 ALOX5 ANK2 ANXA1 AOC1 APOA2 APOLD1 AQP1 AQP3 ASRGL1 ATF4 ATP1A2 ATP8B1 AUTS2
BASP1 BBOX1 BCAS1 BHLHE41 BIRC3 BMP7 BTG1 C5 CAPN6 CASP2 CAST CCN2 CCNB2 CDC42EP3 CDH1 CDKN1C CDKN2C CDS1 CEACAM1 CEACAM5 CEACAM6 CELSR2 CEMIP CHAC1 CLCA4
CLIC5 CLU COBL COL18A1 COL1A2 COL2A1 COL3A1 COL4A3 CP CREB3L2 CREM CRNN CRYAB CRYM CTSV CXCL12 DDX3Y DES DHCR24 DLD DLK1 DMD DNAJB1 DOCK9 EDNRB
EEF1D EIF1AY EML1 EMP1 EPB41L3 EPCAM EPHA3 EPHX1 ESRP1 EZR FABP5 FABP7 FBLN5 FBN2 FCGBP FGF13 FGF9 FLNA FRZB GALNT12 GAREM1 GJA1 GPC3 GPM6A GPR183
GRIA2 GYG1 HBB HLA-DMA HLA-DQA1 HSPB8 IARS2 ID1 IER5 IFT57 IL20RA INAVA INSR ITM2A JAG1 KANK1 KDM5D KLHL41 KRT23 KRT81 LCN2 LDB3 LEFTY1 LGR4 LGR5
LRP2 LUM LXN LYZ MAL MALL MAN2B1 MANSC1 MAP7 MATN2 MDH2 MET MFGE8 MOAP1 MPZL2 MSMB MYBPC1 MYH11 NAV2 NCALD NEBL NEDD9 NEFM NFASC NFATC3
NFKB2 NOTCH1 NPIPB3 NRCAM NT5C2 OGN OLFM4 OPHN1 OXA1L P3H2 PCP4 PCSK1 PCSK1N PDE4B PDZK1IP1 PDZRN3 PEG10 PELI1 PHLDA1 PHLDA2 PID1 PLPPR4 PLSCR1 PODXL PPL
PROM1 PRUNE2 PSAT1 PTGER2 PTPRN2 PUF60 QPCT RAPGEF5 RASAL1 RBP4 RELN RET RGCC RGS1 RNASET2 RPS4Y1 RSL1D1 S100A7 S100P SCD SCD5 SCRIB SEMA6A SERPINB5 SERPINB9
SFRP1 SH3YL1 SLC1A1 SLC27A2 SLC4A4 SORBS1 SPAG1 SPATS2L SPINK5 SRPX SSPN STAR STC1 STIMATE STX1A SYNE2 TACSTD2 TAGLN TALDO1 TAX1BP1 TBC1D8 TEK TES TFF3 TGFA
THBD TM4SF1 TMEM123 TNFRSF11B TNFRSF21 TNNC1 TPCN1 TPPP3 TRIM29 TRIM36 TSPAN12 TSPYL5 TTN UCP2 UGT2B28 VAPB VIL1 WWTR1 ZDHHC11 ZIC1 ZNF160
